Organism: Mus musculus
Source: Enrichr library HDSigDB Mouse 2021
Set type: gene signatures collected for Huntington's disease research
Resource: https://www.hdinhd.org/

Genes (12):
- Cap1 (cyclase associated actin cytoskeleton regulatory protein 1)
- Caprin1 (cell cycle associated protein 1)
- Crbn (cereblon)
- Jpt2 (Jupiter microtubule associated homolog 2)
- Klf10 (Kruppel-like transcription factor 10)
- Map3k7 (mitogen-activated protein kinase kinase kinase 7)
- Naa35 (N(alpha)-acetyltransferase 35, NatC auxiliary subunit)
- Nhlrc2 (NHL repeat containing 2)
- Tbl1x (transducin beta like 1 X-linked)
- Uvrag (UV radiation resistance associated gene)
- Vps35 (VPS35 retromer complex component)
- Xrn2 (5'-3' exoribonuclease 2)

Set: Genes Down-Regulated In Selisistat Treated STHdhQ111 Vs Control GSE129143
Study: GSE129143
